Organism: Homo sapiens
Source: Enrichr library RNAseq Automatic GEO Signatures Human
Set type: genes differentially expressed between conditions of a GEO RNA-seq study

Up-regulated or higher (250):
TTC3, TIMELESS, SMARCC2, IGFBP5, KLF3, ATN1, FOXP4, MYH10, CELSR2, NCALD, MAP2K1, POU3F2, COL8A1, DNAJA1, MAP2, ENC1, DPYSL5, PTPRD, ANKHD1-EIF4EBP3, FABP7, ITGA7, PRMT2, MARCKS, CDC42EP3, FLRT3,
ZMIZ1, ARHGAP29, SPARC, PCDH19, DHFR, EPHA2, SLIT1, ETV5, KIF21A, SPRY2, MTSS1, C1orf198, LPL, NSD2, PNMA2, SLF2, ZMYND11, BMP7, LIFR, PRTG, TRIB2, PDE4B, FADS1, GPM6B, WLS,
SSH1, LAMC1, TANC2, RBM12, MEIS3, MSI1, PLXND1, TAGLN3, MARCHF6, PHC2, POLE, NRP2, FYN, FXYD6, NID1, MTCL1, CYTH2, COL5A2, E2F7, EFS, KCTD10, IGDCC3, NEFM, RNF157, SLIT2,
MN1, PHLDB2, ARNT2, RAB31, GNG11, CERS5, TFPI2, AMOTL1, MLLT6, IFT81, COL2A1, SEC14L1, PON2, TMSB4X, S1PR3, SULF2, SHROOM3, SFPQ, EFNB2, ZNF664, MGAT5, PTPRZ1, CAPN2, NHSL1, CDH2,
SALL1, ETV4, PTX3, RASSF2, UBE2J1, SMCHD1, NCOA6, AMOT, KLHL42, TLE4, FGFBP3, LRIG1, MAP1B, CACNG8, FAT1, A2M, COTL1, GNG2, CLIP1, SLC4A8, TACC1, UHRF1, TIAM1, PCDHGB6, ADGRL2,
RPS27L, FEZ1, TNRC18, MACROH2A2, PCDHGB7, MSI2, CERK, TTYH3, DUSP4, PLEKHG2, ERAP1, ARHGAP23, CD47, WSCD1, MALT1, KITLG, NEO1, NELL2, LPAR1, BOC, IGFBPL1, SIPA1L2, ST6GALNAC5, DAZAP2, TGFBR1,
PSD3, LBR, RHOBTB3, TSPAN3, TTLL3, FAM184A, ANTXR1, SPOCK1, HMGA2, PLXNB2, SDC2, VASH1, LIPG, TMEM47, GLI3, MACROH2A1, VEZF1, FKBP9, RB1, MAGI1, CCDC80, SRGAP2, CELSR1, SLC39A6, SLC35F1,
MMP2, MAGED1, XPR1, PROM1, CEMIP2, NES, KIRREL1, COL4A2, HES1, SORBS2, SPRY4, DCHS1, FRMD4A, H2AZ2, CRISPLD1, IGDCC4, NHSL2, PLCH1, EP400, TYMS, MEX3A, DMXL2, APLP1, CPXM1, IRF2BP2,
SPRED1, NETO2, ODC1, SMAD3, ADM, NEDD9, PREX1, IPO9, PDP1, SPATA13, HIPK2, VIM, GDF11, ITGAV, TCF12, SEMA5B, TP53INP1, LPIN2, VANGL2, ASXL1, PRSS23, SDC3, IRX2, ATP9A, BAALC,
RIPOR2, ARL2BP, SOX11, SRSF6, EVL, DDR1, PALLD, TNFRSF10B, HMGN2, UBE2E3, TUBA1A, CHAMP1, ADCY6, SEPTIN11, DOCK7, ID4, NCOA5, ZNF423, PCDH18, PIK3R3, USP3, DUSP6, TMSB15A, SPRY1, CAMK2D

Down-regulated or lower (250):
AASS, ABCC1, ABHD12B, ADCY2, ADD2, ALDH3A2, ALDOA, ALDOC, ALPL, ANOS1, ANXA2, APOE, APP, ARG2, ARHGAP19, ASNS, ATCAY, ATIC, ATXN3, AURKA, BAIAP2L1, BNIP3, BUB1, C13orf42, C1GALT1,
CAPG, CBR1, CBS, CCDC186, CD24, CD2AP, CDCA7L, CDH1, CDH3, CDYL, CGN, CGNL1, CKS2, CLDN6, CLN8, CNTNAP2, COL18A1, COL1A2, COL6A2, COL9A3, CORO2A, CRIPTO, CTSC, CTSV, DARS1,
DDX21, DIAPH2, DLGAP5, DMKN, DNAJB6, DNMT3B, DPPA4, DPYSL3, DSG2, DUSP16, ECH1, EIF3E, ELL2, ENO1, ENPP1, EPCAM, ERMP1, ESRP1, ETS1, ETS2, F11R, FABP5, FAM124A, FAM157A, FAM162A,
FGF11, FGF13, FGFR2, FKBP4, FLNB, FLT1, FN1, FRAS1, FXR1, FZD5, GABRB3, GABRP, GAL, GCA, GCNT2, GFPT2, GJA1, GPC4, GPC6, GPI, GPR176, GRPR, H1-0, HHLA1, HK2,
HLA-C, HLA-E, HMGA1, HMGB3, HOOK1, HSP90AB1, HSPA5, IDH1, IFITM1, IGSF1, ITPR3, JMJD1C, KANK1, KDM4C, KIF1A, KIZ, KRT18, KRT8, LAPTM4A, LAPTM4B, LBH, LCP1, LDB2, LDHA, LGR4,
LIN28A, LRBA, LRRK1, MAL2, MAN2A1, MAP7, MDN1, MEST, MFGE8, MGST1, MICB, MMP15, MTHFD1, MTHFD2, MUC3A, MYC, MYL9, MYO1E, MYSM1, NANOG, NAP1L3, NBEAL2, NLN, NPM1, NPTX1,
NR6A1, NSD1, OLFM2, OLFML3, OSBPL10, P4HA1, PAIP2B, PALD1, PATJ, PAWR, PCSK9, PDLIM1, PFKFB2, PGAM1, PGK1, PGM1, PGM2L1, PHC1, PHGDH, PIF1, PIM1, PIM2, PKP2, PLAAT3, PMAIP1,
PMM2, PODXL, POLR3G, POU5F1, PPFIA4, PPP2R5A, PRDX1, PREP, PRKAB2, PRPS1, PRUNE2, PYGL, RAB11FIP1, RAB5A, RABGAP1L, RAP1GAP2, RASGRF2, RASL11B, RBPJ, REC8, RIMS4, RPL39L, RRAS2, RRBP1, S100A10,
S100A11, SACM1L, SATB1, SCG3, SCGB3A2, SEMA6A, SEPHS1, SERPINE2, SGK1, SIX4, SKIL, SLC6A6, SLC7A3, SLC7A8, SORL1, SPINT2, SPP1, STC1, STC2, STK26, STX3, TAF1D, TAGLN2, TCF7L1, TERF1,
TLN2, TMEM63A, TNFRSF21, TOMM7, TPM1, TRIM6, TRIM71, TSSC2, TUBA1C, TUNAR, TXNDC5, UCHL1, UGP2, USO1, USP44, USP53, USP9X, VASH2, VAT1, VLDLR, ZBTB44, ZFP42, ZNF525, ZNF589, ZNF608

Set: Parthenogenic Stem Da Progenitors GSE52912 2
Study: GSE52912
